# CPD001 MCF7 24H-geldanamycin-10.0

Organism: Homo sapiens
Source: Enrichr library LINCS L1000 Chem Pert
Set type: genes differentially expressed after treatment with a drug or compound
Resource: https://clue.io/

Up-regulated or higher (134):
ENSA, GTF2H3, SOD2, NPRL3, PRX, SLC30A10, UGDH, PODXL, SSTR3, CLEC4A, AP3S2, SERPINB13, SQLE, DYNC1LI2, ADRA1A, ECH1, TMT1A, NR0B2, L1CAM, MAN2B1, PKP3, AKR7A2, ADCYAP1, ERC2, CYP2E1,
SPRED2, HSPA1L, SLC38A7, NR1I2, CLEC1B, RPL18, IQGAP1, SRPK3, HHEX, CEP68, AMOT, CCNA2, SHC1, CDKN2D, GNL3L, BIRC2, DICER1, ARHGAP19, CYP1A2, EHD2, HSP90B1, ADAP1, RREB1, TBC1D9B, ACSF2,
CFH, WDTC1, AGRN, ABHD2, PLXNB1, C2CD2L, POLR3F, ESR1, PLXNA1, BLCAP, MPZL1, MELK, ITSN2, TJAP1, SIKE1, ZWINT, FERMT2, RFX1, STIMATE, DST, IL16, LIG3, DPM2, IFNGR1, SPPL2B,
IFT20, MIA2, CSF3R, PPARD, ZWILCH, SPINK2, DNTTIP2, CLEC16A, CLPX, DKFZP434A062, PAGR1, ADH5, C5, CAPN1, ZNF586, SRC, LAMB4, NPAS1, SLC26A1, ABCE1, C1orf56, SLC22A1, RIMS2, CRH, RFPL2,
DTL, CHD5, PRG4, CCKBR, AAK1, CPD, CEP76, CAPN10, AKT1, RNASEH2A, HUS1, SOX11, PTGES, HECA, SLC29A1, DENR, MBNL1, NRXN3, TP53BP1, IFT122, CLU, APOC4, IDUA, SLC3A2, SYNE2,
OPRM1, ETV2, ARHGAP22, NRG1, CCT6A, PLXDC1, CA3, ALDOA, SLC38A6

Down-regulated or lower (115):
E2F3, CD86, FPGT, TPD52L2, ZYX, LHFPL6, MRPL19, FAM149B1, HSF1, ARL1, CASP3, HLA-DRA, ARNT, CROCC, DSCC1, DGKA, HGFAC, CAMK2A, COASY, GRIA3, APOOL, PSMG1, CCL5, ASMT, CYP4A11,
GFER, ABHD2, CAPG, CEP57, PTPRC, ZSCAN12, IPO13, ARPP19, AHCYL2, CLEC1A, HLA-DMA, ZSCAN16, WNT6, GABRQ, PAICS, HPGDS, DOCK6, FER1L4, GABRG2, CTTN, ASTN1, CAPN2, TRIB1, DDX19A, GIP,
CLPTM1, RFX5, RALA, FTCD, LPGAT1, GATA3, RXYLT1, TNIP1, FOLH1, NPM1, ARF1, GNPAT, DICER1, THAP11, GRIK3, UBE3C, GPX7, DPP6, IKBKE, AKAP9, C2CD5, CCHCR1, DCAF8, DZIP3, GFRA3,
CSH1, ADAM22, RPS6, GH1, CDC42BPA, GUCY1A2, SLF2, ATG2B, CCT3, CHI3L2, HEMK1, TIMM9, TRAM2, SMNDC1, ATXN2L, POP4, CHMP6, NRAS, ATP2C1, DDR1, ASRGL1, BCKDHB, HMGCR, H6PD, GART,
ACOT7, NALF2, EXTL1, EHMT1, DDT, SPEN, GRAMD4, INPP1, CNOT4, APBA2, GRM2, ATP6V1D, CIB2, BCLAF1, H3-3B
